Organism: Rattus norvegicus
Source: Enrichr library DrugMatrix
Set type: genes differentially expressed in rat or human cells and tissues after a compound
Resource: https://ntp.niehs.nih.gov/drugmatrix/

Up-regulated or higher (247):
Abhd17c, Acadm, Acss2, Adamts1, Akr1b1, Ammecr1l, Anapc5, Anp32a, Apoo, Aqp4, Araf, Arl2bp, Armcx3, Atf3, Atp1b1, Atp5f1a, Atp5mc3, Atp6v1c1, Atrnl1, B3GNT1, Bach1, Bckdk, Bsg, Btf3, Btg2,
Bzw1, Ccn2, Cd74, Cdh1, Cdhr5, Cdipt, Cebpd, Cfl1, Chchd3, Churc1, Cipc, Clcnka, Comt, Cops6, Cox19, Cox6a2, Cox8b, Cpeb4, Creld2, Crem, Cryab, Cstb, Ctsl, Cxcl10, Cxcl12,
Cycs, Dcxr, Defb1, Depp1, Dlc1, Dnaaf9, Dnpep, Dram2, Dus1l, Dusp5, Dync1li2, Eef2, Egr1, Ehd4, Emc10, Ephx2, Eps8, Ethe1, Etnk1, Ezr, Fam20c, Fam91a1, Fbxw5, Flna, Fos,
Fth1, Gadd45a, Galnt11, Gbe1, Gem, Ggh, Gpat4, Gpha2, Grhpr, Gucy1b2, H1f0, Hao2, Hdip1, Herpud1, Hk1, Hmgn1, Hmgn3, Hspa8, Htra1, Ier2, Ifrd1, Igfbp5, Immt, Ipmk, Irf2bpl,
Irf7, Isyna1, Itm2c, Itpr3, Itprid2, Jun, Junb, Kdm5b, Klf4, Klf6, Klf9, Krt7, L1cam, Laptm4b, Lhpp, LOC100910973, LOC690109, Lrpap1, Mal2, Manf, Mecom, Med20, Med6, Memo1, Micos10,
Mmp11, Mob4, Mrpl16, Msrb1, Myh9, Myl3, Naxd, Ndel1, Ndufa5, Ndufb8, Nfe2l2, Nfib, Nid2, Nr2f2, Nr2f6, Nrep, Nt5e, Osgin1, Pabir1, Pacc1, Pah, Palm2akap2, Park7, Pcbp1, Per1,
Picalm, Plbd2, Plcg1, Pnrc1, Ppp1ca, Ppp1r1a, Ppp2cb, Prph, Psma4, Psmb10, Psmd11, Psmd2, Psme1, Ptpn18, Rab11fip5, Rab29, Rbbp7, Rdh16, Rela, Rhoc, Rin2, Ripk1, Ripk4, Rnasek, Rnf130,
Rnf19a, Rps11, Rps15, Rps19, Rps8, Rpsa, Rsrc2, S100a16, S100a4, Sdcbp, Sdhd, Selenow, Septin9, Sert1, Sfpq, Sik1, Slc22a1, Slc25a25, Slc25a30, Slc25a33, Slc25a4, Slc38a2, Slco4a1, Smad5, Smndc1,
Snn, Snw1, Snx2, Son, Sostdc1, Sparc, Spp2, Sptbn1, Stat3, Stk10, Stmp1, Sult1c2a, Tacr1, Tgif1, Tgoln2, Timm13, Tnni3, Tns1, Tob2, Top1, Tpcn1, Tsc22d1, Tsc22d3, Tsen34, Tsku,
Tubb4b, Txnip, Tyrobp, Uba2, Ube2b, Ubl3, UGT1A6, Umod, Uqcc2, Uqcrc2, Uqcrh, Usp2, Vdac2, Vegfa, Vmp1, Wbp2, Wdr1, Wls, Zfp354a, Zfp36, Zfp36l1, Zfp36l2

Down-regulated or lower (353):
Atp6v0e2, Larp4b, Tbca, Cwc27, Slc27a2, Cyp2e1, Rps6, Cth, Swi5, Pfdn2, Mtmr4, Mrps5, Ctsh, Fbp1, Lamp1, Rpl32, Gda, Uap1l1, Ndufv2, Tuba1b, Cisd1, Pmpca, Nlrp6, Cryz, Glul,
Ca3, Polg2, Bri3, Pdcd6, Lrp2, Pbld1, Suclg1, Nr3c1, Pgk1, Ivd, Prodh1, Clpx, Plau, Dpp4, Taldo1, Sult1a1, Nipsnap1, Lamp2, Folr1, Ivns1abp, Sgta, Sec11a, Timm21, Glyatl2, Exosc4,
Cp, Mmp2, Atp6ap2, Cltrn, Crym, Mrps35, Nme3, Ybx1, Wsb2, Cidea, Dao, Gc, Nit1, Acp5, Prdx1, Fbxo22, Slc25a3, Gpx3, Glb1, Fasn, Cox14, Bckdhb, Pfdn5, Mpst, Ndufb7,
Fhl1, Dusp3, Pgap6, Man2c1, Hrg, Mcee, Trir, Thap4, Cyp4a8, Dpp7, Mrpl28, Gstm1, Gsta3, Gamt, Lamtor1, Psma2, Echs1, Stau1, Aspg, Scn4a, Plpp2, Gldc, Dcn, Psma6, Cdc42, Atp5mf,
Hspa5, Slc35b4, Prps1, Ndfip1, Snx3, Prodh2, Epcam, Gars1, Dgat2, Tceal9, Klc4, Tmlhe, Trappc6a, Arl8a, Dpys, Ndufb10, Abhd14b, Cand1, Inhbe, Stmn1, C1qbp, Acaa2, Cpd, Ldhal1, Selenbp1,
Atp5mc2, Nme1, Hdac6, Eef1g, Selenoh, Pitpnb, Gnmt, Nat8f3, Ucp1, Uso1, Slc3a2, Cdkn2c, Slc4a4, Sod1, Nit2, Acat1, Pck1, Rheb, Hmgb1, Aldh6a1, Akr1a1, Glod5, Dnaja2, Acsl3, Sox18,
Ndufs2, Gstp1, Fabp4, Pklr, LOC120102456, Mrpl15, Mat2b, LOC103690178, Adi1, Srrm2, Gss, Anpep, Gsta2, Pdia3, Ppa1, Crat, Scoc, Npm1, Polr2g, Popdc2, Hspe1, Srsf5, Nedd4, Ak3, Adhfe1,
Slc17a5, Btbd2, Acta2, Cd63, Csad, Aifm1, Isoc2b, Mccc1, Dctn5, Tpt1, Hibadh, Cyb5a, Cisd3, Rpl10, Prdx2, Rida, Me1, Scnm1, Cops9, Ctdsp1, Pdzk1ip1, Cmbl, Selenop, Gatm, Akr7a3,
Smim7, Lrpprc, Thada, Eci3, Idh3g, Tff3, Tprg1l, Timm17a, Slc25a45, Pgam1, Capn15, Maf1, Grpel1, Dusp7, Alad, RGD1564906, Slc3a1, Psmb4, Fah, Khk, Guk1, Mcrip2, Esd, Canx, Ptpro,
Fcgrt, Mmp14, Clta, Ldhb, Psma1, Macrod1, Agxt2, Odc1, Atp5pb, Psmc5, Erp29, Fn3k, Calm2, Rpl12, Eif4g2, Polr1h, Ddx27, Slc7a7, Timm23, Bkgd, Decr1, Apoe, Pts, Mrpl18, Calb1,
Mdh2, Eif2s2, Tmem50b, Txn1, Acad8, Mif, Pecr, Col18a1, Hnmt, Adh1c, Ppp1cc, Utp3, Tcp1, Rps3a, Atp5po, Slc22a2, Tst, Tmed10, Nedd8, Acy1, Pnpla2, Ciapin1, Calm3, Ddx6, Adss2,
Prlr, Retsat, Dhrs1, Ces1c, Lypla2, Ddc, Rnf5, Dhtkd1, Dstn, Prpsap2, Ing4, Hpn, Amacr, Fh, Cdc50a, Hmga2, Rarres2, Pcbp4, Fmo1, Gstt3, G0s2, Ndufb5, Trnt1, Sec61a2, Kiaa1191,
Ndufs7, Bpnt1, Tmed2, Plpbp, Phb2, Urod, Snx5, Fam120a, Slc22a18, Enpep, Fahd1, Xylb, Fkbp5, Eif4a1, P4hb, Snrpel1, Aldh3a2, Vdac3, Crtap, Acaa1b, Gstt1, Ndufa3, Ppp2ca, Psmc1, Cbs,
Slc7a12, Rack1, Unc50, Nae1, Cox5a, Acox1, Kcna2, Inmt, Hadhb, Hsbp1, Mfn1, Mgp, Gclc, Myadm, Clns1a, Jagn1, Hnrnpm, Hspa4, Dapk1, Clcc1, Fam174a, Sat2, Cubn, RGD1561181, Acsm2,
Fxyd2, Kifc1

Gene set: Emetine-1 mg/kg in Saline-Rat-Kidney-1d
